STK17A knockdown 96h MCF7
Homo sapiens, Enrichr library L1000 Kinase and GPCR Perturbations

Set type: genes differentially expressed after knockdown, knockout, mutation or overexpression of the named gene
Resource: https://clue.io/

Up-regulated or higher (300):
ABTB2 ADAM3A ADAM5 ADCY9 ADCYAP1R1 ADGRD2 ADGRF1 ADRA1A AFF2 AGFG1 AIPL1 AKAP13 ALDOA ALDOAP2 AMELX ANKMY1 APBA1 APC ARHGEF15 ARIH1 ARL4D ARMC9 ARPIN ASCL3 ATF7
B4GALT1 B4GALT7 BAIAP2L2 BAZ2A BIN3-IT1 BTN2A3P C13ORF41 C14ORF56 CAB39L CACNA1G CACTIN CAPN10 CCDC30 CCDC33 CCDC7 CCNJL CCT8L2 CENPO CHRNB4 CLTB CNDP2 CNPY4 COX15 CRYBB2P1 CRYGD
CST8 CT62 CTAGE1 CTDP1 CYP2A13 CYRIB CYTH3 DAB1 DAPK2 DGCR2 DKFZP547G183 DMAC2 DMC1 DNAH2 DUX1 DYM ELL EPB41L5 ERICH1 EXOG EXOSC10 EXTL3 FABP2 FAF2 FAM106A
FAM163A FAM186A FAM66D FAM76A FBXW10B FKBP6 FLJ11292 FLJ20712 FOXP3 GAB1 GABRR2 GALR1 GCNT4 GNA11 GNAS GNAT1 GNL3L GNL3LP1 GOSR2 GPATCH1 GPATCH4 GPR157 GPR45 GRAP GRHPR
GRK1 GTPBP1 H2BC13 HIF1AN HIF3A HMGXB3 HNRNPA1 HNRNPH1 HPSE2 HUNK IDH1 IFNA10 IFNA16 IFNW1 IGHV5-78 IKZF2 IKZF4 IL17A INO80D INSRR INVS ITPKC KANSL3 KCNA4 KCNC2
KIAA1654 KIR2DL1 KIR2DS2 KIR2DS4 KIR3DL1 KIR3DL3 KIR3DS1 KLHL35 LATS1 LIMD1 LINC00588 LINC02249 LMAN2 LOC100130741 LOC257152 LOC647070 LOC729164 LRCH1 LSM14A MAGEB3 MAML3 MAP6D1 MAU2 MBD2 MCM3AP
MFAP3 MGAT5 MMP16 MRPS11 MTNAP1 MTNR1B MTOR MYEF2 MYO1B NAT9 NCLN NCR1 NDUFAF7 NEU2 NEUROD4 NF1 NF2 NFE2L2 NPHP1 NPVF NR6A1 NRP2 OGFR OGG1 OR2B2
OR3A3 OR7C1 OR7E24 OSGIN1 PARK7 PBOV1 PCDH11X PCDHA2 PCDHA9 PCDHGA9 PCDHGC3 PCNX2 PCSK6 PDC PDE12 PICK1 PIWIL2 PLA2R1 POFUT1 POLDIP3 POLR2J4 PPP2R2D PPP5C PRDM5 PRO2012
PSG11 PTPRJ PVT1 QPCTL R3HDM1 RAB8A RAD54L2 RAG2 RANBP3 RARB RASAL2 REPS1 REXO4 RNF122 RNF185 RNF8 RPA4 RPL11 RPL13A RPL24 RPL28 RPL3 RPS14 RPS2P45 RPS6KA6
RUNX2 S1PR2 SAA3P SAFB SCAND2P SCN7A SCNM1 SCUBE3 SEMA3D SHOX SIX5 SLC12A4 SLC19A3 SLC19A4P SLC25A6 SLC45A2 SLC4A5 SLC66A3 SLC67A2 SLC6A6 SLC9A5 SMAD6 SMG6 SNTB2 SP4
SPIDR SPIN2A SPR SPTLC3 TAS2R16 TAS2R4 TBC1D2B TBKBP1 TBX1 TBX4 TBX6 TCL6 TEX261 TEX41 THOC5 TIMM50 TLE6 TM9SF3 TMEM212 TNFRSF9 TNKS TOP3A TRAPPC14 TRMT9B TRPC3
U2AF2 UNC45A UNC5C USP49 USP53 VEZT VWA8 WDR77 XIST ZNF132 ZNF221 ZNF224 ZNF234 ZNF235 ZNF280B ZNF287 ZNF335 ZNF484 ZNF550 ZNF574 ZNF692 ZNF696 ZNF79 ZNF8 ZSWIM1

Down-regulated or lower (300):
RBMY2FP, AVPR2, PHF24, JAK3, NPBWR2, LOC100127886, SPATA31F2P, CFAP46, GSTT4, SCRT1, OSGEPL1, MYRF, CACNA1B, GRM2, LHCGR, TBR1, PART1, RRN3P1, FBXO4, TBXAS1, IL36R, SNTG2, GP6, CFAP410, ANKS1B,
TLK1, EIF1B, RABL3, FCGR2C, DYRK1A, PLA2G6, ZSCAN12, HABP4, NTN3, DLGAP2, RPL36AL, RXFP3, LOC441601, POU4F3, GTPBP10, HOXD12, CPNE6, KCNJ4, LOC100131298, GAD2, TPT1, PRSS50, VPS26C, ATXN3L, ITPKA,
SPAG7, ATP8B3, GTF2A1, RFPL1, TAAR3P, ZNF408, SLC25A3, HTR4, FOXE3, VENTXP1, PSORS1C1, CACNA1F, GLRA1, ASPHD1, FDPS, VENTX, CMA1, YWHAE, PPIAL4A, SLC6A13, CORT, OMP, CACNA1A, GRIN2A, PHF3,
ALOX12B, CDKN2A-AS1, IGH, TPSG1, CLDN16, HR44, MAGEC3, EML2, WAPL, SLC25A13, PRMT8, BMP8A, TREX2, TPI1, SENP5, SOX14, TMEM187, JPH3, SLC8A2, MAG, KALRN, SYNGR4, PDE11A, GABRQ, SSTR1,
EPHA1, TACR1, MAGOH2P, GTF2H1, QTGAL, ADCY10, BRME1, KLK15, IQSEC2, OR2J3, SLC28A2, MC3R, LOC400084, SHMT1, SLC22A11, CNKSR2, MUSK, RAB7A, RPS3A, RPS6, ATN1, SOX1, DIAPH3, SLC22A2, ZBTB32,
CNGB1, KHDRBS2, SEC14L3, VIPR2, DDX25, CDY1, CMPK1, GPR25, CAMKK2, ADRA1B, CDON, MCPH1, THAP3, LLGL1, PRPS1L1, UNC93A, CDH9, SIGLEC7, MAPK8IP1, TINF2, HEXA-AS1, DOC2A, PLCB2, ZPR1P1, GLRA3,
TACR3, IFNA8, ITGB8, HCRTR1, MTSS2, RFPL1S, CCL1, TAS2R8, NPAP1, H4C13, ARHGAP33, LRIT1, ATXN8OS, UBE2D4, CRYGC, TAS2R9, KIAA0087, BRF1, HOXB8, DRD3, FGF6, GRIN1, HLA-DRB6, CHRNA4, FNDC11,
ATP9B, TNNI3K, SLC52A1, ZNF471, NCKIPSD, PPP1R3A, CCAR2, LOC100287483, KCNH1, BPNT1, CRTC1, PRKCG, UCP1, LILRA6, FEZF2, KCNK13, TAF7L, RGR, PTTG2, OR7E87P, MAPK4, SACK1E, ZNF41, DEPDC5, PCDHB8,
LBX1, ICOSLG, FBXO24, CDK5R1, RPL5, DCAF15, CFAP68, IL26, PARP11, TRPC5, PPP1R2, SHANK1, ESRRB, PIGO, IDI2-AS1, GPR137, WNT1, LOC100508797, TREH, KRT84, EEF2, LINC00837, MPL, TEF, ETV2,
SLC5A2, RGS6, IRF5, IL9R, DUX4L8, WNT6, TNFRSF8, IL12A, IRGC, MTHFR, SLC5A12, LHX1, SLC13A2, MOS, BPY2, CRYBB2, CIITA, PRICKLE3, LOC57399, PLSCR2, RBMXL2, BTF3P11, HES2, ARMCX4, SLC22A6,
BCAM, SLC35A2, MYCBP, GPR173, SMG7-AS1, RAN, LOC1720, TLE3, SLC13A1, DOCK2, BFSP2, FRS3, SIGLEC9, SLC25A42, HS3ST3B1, HLA-DOA, H3-4, TTTY2, UCN, GK, IL27RA, ASIC3, WNT2B, SOX30, URB1,
PPP1R37, TLL1, PLAAT2, POU6F2, CRYBB1, ELOA2, GRIN2D, SCN2B, SCARF1, SPATA1, GGTLC2, TDRKH, PDE6B, NTN1, ITGB1, DELEC1, FTL, P2RX2, P2RY10, SCNN1D, BNIP2, GK3, LRCH4, FAM182B, ZNF154
